CBL
Homo sapiens, Harmonizome dataset LINCS L1000 CMAP CRISPR Knockout Consensus Signatures

Cbl proto-oncogene, E3 ubiquitin protein ligase. This gene is a proto-oncogene that encodes a RING finger E3 ubiquitin ligase. The encoded protein is one of the enzymes required for targeting substrates for degradation by the proteasome. This protein mediates the transfer of ubiquitin from ubiquitin conjugating enzymes (E2) to specific substrates. This protein also contains an N-terminal phosphotyrosine binding domain that allows it to interact with numerous tyrosine-phosphorylated substrates and target them for proteasome degradation. As such it functions as a negative regulator of many signal transduction pathways. This gene has been found to be mutated or translocated in many cancers including acute myeloid leukaemia. Mutations in this gene are also the cause of Noonan syndrome-like disorder. [provided by RefSeq, Mar 2012] (NCBI Entrez Gene Database, 867)

Link: https://ncbi.nlm.nih.gov/gene/867
Set type: gene perturbation
Association: gene-gene associations by differential expression of gene A following perturbation of gene B
Measurement: gene expression by L1000 assay

Increased expression (250):
BMP4 HERPUD1 TM4SF1 TXLNA HMGCS1 H1-0 KRT7 MMP7 CXCL8 TIMM22 G0S2 DKK1 DHRS2 PROM1 BAD SLC38A1 DUSP5 PLK2 KAZN PDLIM4 RRAGA CLGN KRT19 SLC7A11 TGFBI
TGFA PHACTR2 TOB1 EFHD2 CST3 CHAC1 TBC1D9 PERP SQLE SOX9 GNA11 RNPS1 AMDHD2 STC2 ARHGAP29 PEG3 MGLL CXCL1 MYO6 SERPINE2 AACS CCNG2 RPS4Y1 HSPA1A SLC3A2
DHCR24 LTBP2 AKR1C3 P4HTM NAV3 FADS1 QPCT CDH2 SYNM TSC22D2 CBX6 ELK3 SMARCA2 NIBAN1 UBE2S ZNF91 SLC7A1 PLAAT3 EIF5A SPOCK1 GSTM3 TSPYL5 SH3GLB2 CYBA CXCL5
GOLGA8A H2BC12 KMT5B CDR2L FST H1-10 KCTD5 MYBPC1 PDGFC SERPINB5 TEX10 CTSH LMO2 ANXA3 CEBPB ABHD3 CSRP3 PPIF SMURF2 S100P UPF3A PRSS3 EMP3 JMJD1C BIK
RRAGD CDKN1C SULT1C2 PLOD2 NMU CEBPG RNF6 ANXA5 ALDH2 IGFBP5 ARID4A ANPEP ABHD2 ACSL1 ARGLU1 POU2AF1 TCN1 TACSTD2 MT1E ABCC3 CPB1 SLC39A4 LSS ACSL4 CXCL6
RAB7A MACROD1 DHCR7 ZBTB18 ASNS SGCE TXNRD1 DRC9 TSPAN8 PTGS2 CHPT1 INPP5A PLEC PMEPA1 PSCA CMTM6 GRAMD1B EIF5B PCDH9 TNFAIP8 BRD2 NEAT1 SIM2 NOTCH2 TSPAN5
IGFBP1 PDE1A SEPHS2 KRAS PCP4 PEG10 MAGEB2 KIF5B BICC1 AHNAK EFNB2 KCTD12 PITX1 BASP1 CLCN4 CTSE SGPL1 TNIP1 REG1A GATM RABEP2 PXDC1 PDPK1 ABCC5 PNKP
LYZ MCM2 VGLL4 HLA-B MSMO1 MGAT4B HIP1R SFXN3 MT2A JUNB ZCCHC8 HMOX1 LCN2 RHOD ACAA1 AKR1B10 ANKRD10 CX3CR1 RUNX1 GLS OAT CCNE1 PLIN2 SKIC2 CHKA
MED13 PDGFRA BTF3P11 DNAJC12 KANK1 CYP51A1 PGC ABAT LYN CLEC11A RAMP1 GALNT3 AKR1C2 TSPO TBC1D9B MSLN PNMA1 CLDN10 RHOBTB3 EPHA2 DACT1 GARS1 CCDC92 BBLN WDTC1
MEIS1 FLNA POR DACH1 PTER NPY CYTH1 MAZ DNAJB2 FTL NAA40 ACTN4 SLC7A8 ZBTB38 PPP1R15A TWF2 GNAS PPP4C AKR1C1 NDE1 IL6 CEP350 FAM117A KLK11 CKM

Decreased expression (249):
SLC39A8, IFITM1, FBXO11, XPO7, GZMA, NVL, NELL2, CYTIP, GZMK, CCL5, PDE4B, CYP4B1, BPHL, CST7, NEBL, SELENBP1, IL2RG, PTPRZ1, CXCL10, AUTS2, NQO2, CD8A, FABP5, LAMP3, ALDOC,
CD96, FZD5, LAPTM4B, BAMBI, GPR171, ANOS1, CASP1, IFI27, CD52, CCL4, ID4, IVNS1ABP, GNA13, ACOT13, CD93, SLAMF7, RNF125, TMEM230, L1TD1, GSTO1, ANKS1B, GPM6B, FAR2, ABCG2, UGP2,
NKG7, C1QA, TGFBR2, GNLY, SFRP4, MMP12, CXCL9, NUDT9, GPR65, C1QB, CHKB, BTG3, LEFTY1, TUBB2B, GLUL, ERAP1, GZMB, SPARC, RGS1, DYNLT1, RAPGEF5, CLEC2B, FCN3, AKAP8, DAZAP2,
TAF9B, CREM, CLDND1, ALOX5AP, TSPAN13, CACNA2D2, KRT13, CYP2A6, FOXO1, XCL1, CXCL11, HOPX, GIMAP4, RARRES2, LMO3, PSMF1, IDO1, LPAR6, RPP40, EXOC5, DIAPH2, ALDH5A1, PLS3, FRZB, JCHAIN,
PLP1, XIC, ARG1, ZNF204P, CNIH4, KRT1, EFEMP1, CLNS1A, RGCC, GBP1, S100B, PON3, CD2, CA4, PSMD4, DLEU1, NOX1, EMC2, PRDX4, AQP1, CNPY3, COMMD10, S100A9, DCTN4, CD48,
COL3A1, PSMD10, CTSS, TEK, SAMSN1, NOTCH3, ESD, NUDT21, CLCA4, GYPC, PRR15L, HILPDA, MME, CASP10, CD3D, LCP2, BCHE, DIPK1A, RFTN1, HPGD, CD69, ADPRM, TDP2, EDN1, UXT,
SCNN1A, NEDD9, CCR5, REEP5, KIFAP3, SIRT5, RPA2, SOD3, DAXX, HBB, CRELD2, ITGA4, FBXO28, GLO1, SALL2, PSMA1, DOCK10, CCN5, KCTD20, ME2, PTHLH, FGG, IL7R, COXFA4L2, APOO,
UFSP2, ITM2C, SNX13, CD9, CHI3L1, MYO1B, SSR1, PDLIM1, DENND1B, DNTT, GJA1, LTA4H, CXADR, HOXB2, IFITM3, FUT1, SCGB1A1, CDH5, RBM8A, MMP13, EGR2, VAMP5, ADH5, APOL2, ITGAE,
MMP9, FLOT1, MTHFD1, S100A8, CSF2RB, SKP1, LEPROTL1, IL2RB, PTH2R, PCK1, GIMAP5, CLEC2D, TARP, ATG5, PRDX6, RCBTB2, MOCS2, COL1A2, AP2B1, PRF1, HOXA5, ENO2, CEACAM6, PAPSS2, CEACAM7,
COPS4, RBX1, THBS2, IFITM2, FCGBP, ABHD17B, MS4A12, RIPK1, SLC2A5, NETO2, PEX2, BNC2, CYP2B6, HSD17B6, SLC16A1, RALB, AP3S1, EDNRB, TIE1, TERF1, SCGB2A1, C4BPA, DPYSL3, ADH1B
